Investigating Interaction Pkhd1 Pkd1 GSE131277 2
Mus musculus, Enrichr library RNAseq Automatic GEO Signatures Mouse

Study: GSE131277
Set type: genes differentially expressed between conditions of a GEO RNA-seq study

Up-regulated or higher (250):
4921513I03Rik, A730049H05Rik, Adh6a, Adpgk, Adsl, Afg3l1, Aifm2, Akap5, Aldh1b1, Alg14, Ankrd45, Anxa3, Apol7b, Arhgef38, Arhgef9, Arsi, Atpaf1, AW822252, Bad, Bcat2, Bckdk, Btaf1, Camk1, Capn9, Casq2,
Ccdc159, Ccdc22, Ccdc24, Ccng1, Cd300ld5, Cd320, Cd99l2, Cdh23, Cdh26, Cfap20dc, Cfap53, Cfap61, Cisd2, Clec16a, Clec4a3, Cmc2, Coprs, Coro1b, Cphx1, CR974586.1, Cryzl1, Cyp4a12b, Dars1, Ddx17, Dzip3,
Efhc1, Eps8l1, Erg28, Erln, Etnppl, Fanca, Fbh1, Fcsk, Fgfbp3, Fkbp4, Foxred1, Fsbp, Fundc1, Fyb2, Gale, Galk2, Gapdhrt, Gcsh, GM10040, Gm10053, Cycs, Gm10600, Gm10709, Gm10941, Gm11225, Gm13301,
Gm14419, Gm16867, Gm2026, Gm28661, Gm3512, Gm6206, Gm6882, Gm8355, GM9864, Gmpr2, Golt1a, Gpaa1, Gpbar1, Gpr141, Grip2, Gtf2h2, Guca1b, Gypa, Gys1, H4c17, Habp4, Hacd4, Hba-a1, Hdac1, Hdac3,
Hikeshi, Hspa13, Hspd1, Htra2, Ide, Idh1, Idh3a, Igsf6, Immp1l, Impa1, Itgb3, Jakmip1, Kcnh5, Kcnip4, Klc4, Lipo3, Map2k1, Mcmdc2, Mcoln3, Med28, Mettl23, Mettl5, Mipol1, Mmab, Mpi,
Mrgprc2-ps, Mrpl32, Mrpl34, Mrps27, Msmo1, Msmp, Mtfp1, Mvd, Naip5, Ndufaf5, Ndufaf6, Neb, Nmrk1, Noct, Cnp, Nsdhl, Nubp1, Nudt1, Nudt5, Oxsr1, Padi1, Paqr8, Pcdhgb4, Pdss2, Pdzd7,
Pex6, Pgap2, Phlda2, Pigz, Plin3, Pmvk, Pnkd, Pofut1, Ppa1, Ppp1r36dn, Prokr1, Psma1, Pstk, Ptcd3, Ptges3l, Pycr3, Qprt, Rabl2, Rad23a, Rad51b, Ralb, Rpa1, Rpe, Rph3a, Rpl14-ps1,
Rpl34, Rsl1, Saxo6, Scaper, Serpina10, Sfxn2, Sgip1, Sgk3, Slc17a4, Slc24a5, Slc25a11, Slc25a17, Slc26a6, Slc35e1, Slc38a6, Slc51a, Slc66a1, Slc68a1, Slc7a4, Smlr1, Smpx, Snai3, Snx6, Acat2, Spc24,
Spidr, Sptssa, Srpx, Steap1, Stk16, Stx4a, Styx, Taco1, Tbcd, Tcf24, Terf1, Tfrc, Thap1, Thoc6, Timm21, Timmdc1, Tmed6, Tmem107, Tmem169, Tmem208, Tmem38a, Tomm40l, Tram2, Trim6, Tufm,
Tvp23b, Ubash3b, Uchl3, Uchl5, Ufsp2, Unc5a, Uros, Vmp1, Vps16, Vps41, Vxn, Wdr31, Wdr55, Wdsub1, Yipf1, Zfp1008, Zfp280b, Zfp429, Zfp456, Zfp458, Zfp69, Zfp874a, Zfp931, Zfp968

Down-regulated or lower (250):
2510039O18Rik, 3110070M22Rik, 4930426L09Rik, 4930507D05Rik, 4930590J08Rik, 4933406P04Rik, 5330438D12Rik, Aatk, Adarb2, Adhfe1, Ano3, Arhgap30, Arhgef15, Asb18, Astn2, Atf7ip, Atg13, Atp1b2, Batf2, Bmf, Bsdc1, Bsn, C1s1, Cage1, Cbfa2t3,
Cbln1, Cbln3, Ccdc62, Ccr5, Cd14, Cd72, Cdk2ap1rt, Cebpb, Cep85, Cers4, Cfap74, Chd9, Cish, Cnbd2, Cnnm3, Col7a1, Cracdl, Crtc2, Crybb3, Csdc2, Csf2rb2, Cxcl10, Cygb, Cyth4, Dcp1b,
Dcst2, Ddx42, Defb29, Dmrt2, Dsg2, Dusp26, Dynlrb2, Edn1, Ephx4, Evi2a, Evi2b, Fam20a, Fbrs, Fbxl20, Fgd3, Fmnl3, Foxi1, Gbp6, Gm10288, Gm10293, Gm10705, Gm12191, Gm12338, Gm12751, Gm13736,
Gm14150, Gm14567, Gm17084, Gm18451, Gm3200, Gm3650, Gm5316, Gm6158, Gm6311, Gm6548, Gm8893, GM9747, Gm9800, Gp1ba, Gpr65, H2-Q4, H2ac19, H3c14, Hjurp, Hoxd10, Hpcal4, Hs3st1, Hyi, Ifi209, Ifi47,
Ifit2, Iigp1, Iigp1c, Il10ra, Il1r1, Il4i1, Inpp5k, Irf2bpl, Irf9, Irgm2, Irx3, Itk, Jag2, Junb, Kcnk13, Kctd1, Kctd18, Kctd8, Kdm6b, Kit, Kmt2d, Lgals3bp, Lilrb4a, Ltbp3, Map10,
Map2k7, Mc4r, Mfap1b, Mid1-ps1, Milr1, Mmp12, Mocs3, Naip6, NAT6, Nhlrc1, Nkx6-1, Nostrin, Nr1h2, Nxph3, Ocln, Olfm1, Or2v1, Osbpl7, Osmr, Pcdh1, Pcdha11, Pcdhb10, Pcdhb2, Pde11a, Pdgfra,
Pfn4, Phf12, Pik3ap1, Pik3c3, Pik3cd, Pik3ip1, Pink1, Pkhd1, Plcd3, Plekhm2, Plppr5, Pou2f3, Pou6f1, Prkcg, Prkd2, Proser2, Prr14, Prrt2, Pstpip1, Ptchd1, Ptger4, Ptpn7, Rai2, Rassf5, Rbsn,
Rgs14, Rigi, Zfp36, Rnf167, Rnf31, Sag, Rpl3-ps1, Rpl34-ps1, Rpl36a-ps2, Rps27a-ps3, Rps7-ps3, Rrs1, Scaf1, Scaf4, Scnn1g, Sema6c, Sema7a, Sh2b3, Shank3, Slc2a12, Slc2a6, Slc7a11, Slc7a2, Slc8a3, Smad7,
Sp110, Sp140, Sparcl1, Stat3, Stim2, Sun2, Tap1, Tbx2, Terb1, Tesmin, Tgtp1, Thbs1, Tincr, Tmem182, Tmem200b, Tmem67, Tnip2, Tnk1, Tns2, Tpbgl, Tpmt, Trafd1, Trim26, Trpc6, Tshr,
Tshz1, Tslp, Ttc17, Ttc9, Ttll11, Tusc1, Txk, Ube2ql1, Wdr33, Xab2, Xkr4, Xkr9, Xkrx, Zbp1, Zc3h6, Zc3hav1, Zfand5, Zfp1002, Zfp369, Zfp36l1, Zfp457, Zfp53, Zfp707, Zfp784, Zxda
